Gene list: Primary open angle glaucoma C0339573 human GSE2705 sample 257
Species: Homo sapiens
Database: Enrichr library Disease Perturbations from GEO
Study: GSE2705
Set type: genes differentially expressed in disease samples or models against controls
Resource: http://www.ncbi.nlm.nih.gov/geo/

Up-regulated or higher (351):
AACS, ABLIM3, ACAT2, ACKR3, ACLY, ACOX3, ACSL4, ACTA2, ACTC1, ACTG2, ACTN1, ACTR3, ACVR2A, ADAM12, ADAM19, ADCY7, AK4, ALDH1B1, AMIGO2, ANGPTL7, ANKRD1, ANOS1, ANP32E, AQP1, ARFGAP1,
ARHGEF40, ARL4A, ASNS, ATOSB, ATP10A, ATP13A2, ATP1B1, BBOF1, BHLHE40, BLOC1S5, BMP6, BMPR2, CAP1, CAPRIN2, CBFB, CCDC81, CCN1, CD55, CDH2, CDH6, CDK2AP2, CDKN2B, CDR2L, CEMIP2, CEP170,
CHAC1, CHIC2, CHST11, CHSY1, CILP, CLIC3, CNN1, CNN3, COL4A1, COL4A2, COL5A1, COL8A1, COL8A2, COMP, CORO2B, CREB3L2, CRISPLD2, CRLF1, CSRP1, CSRP2, CST6, CTH, CTPS1, CYP26A1, CYP51A1,
DACT1, DDX39A, DHCR24, DHCR7, DIRAS3, DKK1, DNAJB9, DNM1L, DPYSL3, EBP, EDN1, EFHD1, EGR2, EIF4EBP1, ELN, ENC1, ENPP1, ESM1, EXOSC8, F3, FABP5, FADS1, FADS2, FASTKD1, FBLN5,
FDFT1, FDPS, FGF1, FGF2, FHL3, FKBP14, FLNC, FSCN1, FST, FSTL3, FTSJ1, FZD7, FZD8, GADD45B, GALNT10, GAS7, GATA6, GBP1, GCH1, GEM, GLYR1, GNL2, GOLT1B, GOT1, GPC4,
GREM1, GZMK, HACD2, HBEGF, HDGFL3, HMGCR, HMGCS1, HOMER1, HSD17B6, HSPA13, HSPA5, HSPB1, HYOU1, IDI1, IER3, IGFBP3, IL11, IL12A, IL6, INAVA, INHBA, INPP5F, INSIG1, INTS13, ITGA2,
ITGA4, IVNS1ABP, JADE1, JMJD6, JPT1, JUNB, KCNN4, KIAA0040, KLF10, KLF7, KRT14, KRT18, KRT7, LAMC2, LANCL2, LBH, LDLR, LDLRAD4, LIF, LIMK2, LIMS2, LIPG, LMCD1, LOC100505584, LOX,
LRRC32, LRRC59, LRRN3, LTBP2, MAGED4B, MANF, MAP3K7CL, MAPRE1, MEF2A, MICAL2, MICAL3, MICALL1, MIR22HG, MORC4, MRAS, MSMO1, MSN, MT1E, MT1F, MT1H, MT1HL1, MT1X, MT2A, MTHFD2, MXRA5,
MYH9, MYLK, MYO1D, MYOZ1, NDEL1, NEDD4, NEDD9, NINJ2, NLRP1, NME1, NNMT, NOX4, NRAS, NRBF2, NREP, NSDHL, NT5DC2, NUAK1, NUP58, OLR1, OPN3, OSBPL8, OXTR, P4HA2, PACSIN2,
PAWR, PDCL3P4, PDGFA, PDGFC, PDIA4, PDLIM3, PDLIM4, PFKP, PGM3, PITX2, PLAU, PLAUR, PLCB4, PLOD2, PLP2, PMAIP1, PMEPA1, PNMA1, PNP, POLR1G, POLR3D, PPME1, PPP1R13L, PRELP, PRG4,
PRPS1, PSME4, PSPH, PTGS2, PTK7, PTPRE, PTS, PXDC1, RAB3B, RALA, RALB, RASA1, RBP1, RGS2, RHOB, RUSC2, SACS, SCD, SCHIP1, SEC14L2, SEC23A, SEC23B, SERPINE1, SGK1, SGPL1,
SLC10A3, SLC16A2, SLC19A2, SLC20A1, SLC25A32, SLC29A1, SLC33A1, SLC39A14, SLC46A3, SLC4A2, SLC7A5, SMAD7, SMCO4, SMTN, SNX24, SPDL1, SPHK1, SPSB1, SQLE, SRF, SRM, SSR3, STK38L, SYNDIG1, TAGLN,
TDG, TENM3, TENM4, TGFB1, TGFB1I1, TGFBR1, THUMPD2, TIMP3, TMEM100, TMEM268, TMEM41B, TMEM45A, TNFAIP6, TNFRSF10D, TNFRSF11B, TNFRSF12A, TNFRSF21, TNS1, TP53I3, TPM1, TRAF5, TRIB1, TSC22D3, TSPAN13, TSPAN2,
TUBA1A, TUBA1B, TUBA1C, TUBA4A, TUBB, TUBB2A, TUBB3, TUBB4B, TUBB6, TUFT1, UAP1, UBE2J1, UCK2, UGDH, VASP, VCAN, VLDLR, WNT5B, WWC2, XRCC4, XYLT1, YIPF5, YKT6, YRDC, ZEB1,
ZNF365

Down-regulated or lower (249):
APOL3 SIX1 DKK2 RCAN2 MAFB CCNG2 H2AC6 WLS CAMK2N1 BNC2 SELENBP1 ANKRD10 CUL4B NFKBIA BTG1 KCTD12 SYNE3 RND3 ERAP2 BTN3A3 GSTM2 CAVIN2 KIT PLAAT4 FAM110B
EDNRA VCAM1 TGFBR3 IGFBP4 STON1 MAN1C1 FOXC1 EIF3E ALDH5A1 GAS1 EPHX1 TXNRD1 SRPX SATB1 CRYBG1 PGD SLC16A6 OGN DUSP6 LGR5 TNXA PLIN2 NEAT1 FAM111A SULT1A1
BTN3A2 SLC5A3 PSMB8 PLSCR4 ECI2 ADM PIR PCMTD2 ABCA1 MKNK2 ARMCX1 ISCU ZBTB20 PFN2 GPRC5A NRP1 AKR1B1 GMDS SVIL GYPC OLFML2B MID1 HSD17B11 NQO1 GPRASP1
ALDH3A2 HECA FYCO1 MAN1A1 ETFDH BMP4 CRYZ UBE2L6 LPAR1 EPB41L2 RTN1 SELENOP CEMIP CAT GULP1 PCYOX1 ZIC1 ANO3 ASPN TOB1 LY96 LGALS3 ACKR4 CYP1B1 TFPI
ITIH2 HEBP1 PDGFRL TM4SF1 ARL4C PHACTR2 LHFPL6 FAR2 SMAD3 SLC38A6 CTSL ZCCHC24 NID1 GLUL MCCC1 NDRG1 ADH1B ZFP36L2 GSTM3 MYCBP2 PTGER4 LIPT1 TKT DPYD EIF4B
CSGALNACT1 FHL1 C2CD2 EMCN AKR1B10 MMP1 ENPP2 PDE1A SASH1 GPX4 S100A4 CD302 AKR1C2 CFHR1 FNBP1 AHR CYP26B1 DOCK4 VWA5A IFITM2 RGCC GRK5 LTA4H SAV1 NID2
TMT1A GSTA4 ARHGAP29 KCNK2 AHNAK2 SDCBP COL21A1 FMR1 PHF11 AOX1 LMO2 IFT74 IFITM1 PRRX1 AKR1C1 APOBEC3C CD14 PPP1R3C LDB2 PSMB9 CXCL12 IFIT1 MXI1 GLT8D2 ZNF106
ANKRD28 PDE5A ADAMTS5 PSIP1 PHLDA1 TLR3 TJP2 TMEM140 TWIST1 CDO1 ADGRA3 SAT1 ECM2 BCL2L13 PBX1 OMD CDC25B SLC35E2B CLEC2B NOP53 PLPP3 LXN PGBD3 SSBP2 PIGZ
PFKM LHFPL2 NSMAF SQOR CUTC FCHSD2 TPD52L1 GHR LMO3 CELF2 HMGN3 SEMA5A OSR2 PARP4 PLEKHA5 PPL EIF4A2 NDRG3 BDH2 AMPH GNPDA1 SIX2 HMGA2 TSPAN8 ARL6IP5
DAPK1 HTR2B FAM131A PLA2G4A PTX3 ID1 CCNG1 MANSC1 TRIM22 IFI16 BBX IRF2 OLFML2A ANGPT1 DGLUCY PERP ABCA8 JCAD LEPR CITED2 ZNF423 AKR1C3 XPC DHRS3
